Organism: Homo sapiens
Source: Enrichr library LINCS L1000 Chem Pert
Set type: genes differentially expressed after treatment with a drug or compound
Resource: https://clue.io/

Up-regulated or higher (121):
KDM4B, TAF6, IFNGR1, NRTN, HUS1, WSB2, EIF5A, MIA2, RENBP, PIK3C2B, CLU, ADH5, ISL1, SLC27A3, CCT8L2, ATP11B, CPOX, ATP13A1, CEP76, ST3GAL6, KLHL35, APBB2, ADRA1A, STX1A, SNCA,
NR2F6, AKTIP, CAPG, KATNA1, ENDOU, COPS8, DCAF6, CYBB, KDM4A, DECR2, NRXN2, IGHM, DNMT1, PPFIBP2, ACAA2, PHC1, DUSP7, PCMT1, GFAP, LAMA1, IGFBP1, RAB11FIP2, ALDH7A1, FBXO21, ENSA,
ARHGAP12, IL17RC, DDB1, ACTL7A, NUSAP1, ANKRD12, CLCNKB, PTPRC, CEP68, TCEAL4, PRAMEF11, BTF3P11, CD3E, HFE, CROCCP3, C2CD5, WNT7A, TOX4, XK, AFF1, MAP2K7, PKIG, PTPN21, KAZN, PKLR,
SOX11, IGFALS, CUL9, RPA1, CTSS, MPZL1, ITGA1, MPP3, TBC1D1, CYP2E1, NPAS2, HAVCR1, SFRP1, KDM4C, YRDC, BNIP3, OGT, DTNA, NCKAP1, LYST, RREB1, ADCY2, CPD, IL16, NEU2,
RGS9, ZNF493, LEPROTL1, CTSZ, ASB4, ACLY, ASRGL1, GRID2, NPHP4, HLA-DRA, PPIA, KNG1, WWC2, PPWD1, ITSN2, APC2, NPEPL1, REEP4, IDUA, TBC1D16, HUNK

Down-regulated or lower (60):
ZBTB3, HLTF, DAG1, CBLB, TSPAN6, GATA3, B3GALT4, UTP25, CD163, ARHGAP35, DICER1, HMG20B, GSDME, APOC4, ADAMTS2, DNAH9, CCR9, HCG4B, ATP2B2, FHL2, MAPKAPK2, CHI3L1, DCTN5, GPR31, ALDH9A1,
LPGAT1, AKR1C1, HS3ST1, EIF4E2, BABAM2, ASGR2, GNL3L, PAX8, FBN1, CLEC1B, RAB27A, ADGRB1, CSPP1, BAHD1, ARHGEF6, LHCGR, APOD, GPR135, BLVRA, CLEC2B, CMPK1, PRPF18, EGFR, HLF, XBP1,
SESN1, HSP90AB1, ASMT, ZNF821, ANKRD36BP2, CA6, ASH1L, FXYD5, BRCA2, DEXI

Gene list: CPC006 U937 6H-erastin-4.8
